Organism: Homo sapiens
Source: CM4AI KOLF21J CRISPRi Gene Perturbation Atlas, Harmonizome

Up-regulated genes (98):
ABAT, ABCC8, ACP2, ACSL1, ALKBH6, ANKRA2, ANO9, APOLTP, ASB16, ASF1A, AURKB, BTBD2, C19orf47, C19orf73, C2CD4C, C2orf76, CAMSAP3, CAMTA2, CCDC102A, CCDC142, CCDC15, CEP104, CEP126, CHAC1, CMSS1,
CRISPLD2, CYP46A1, DDX19A, DPY19L2, DTX3L, DUSP7, ELOF1, EMID1, FAM43A, FRS3, GMPPB, GPR137, GPSM3, H2AC7, HIPK4, HLA-DQB1, HSPA12A, IL17RB, INHBE, JAG2, KCP, KDR, LENG1, LFNG, LMBR1L,
LONP1, LYPD6B, MCL1, MEI4, MMP14, MTUS2, MYO5B, P4HA3, PLD1, POLR3C, PRKG2, PTCD2, PXDNL, RAD54B, RAP1GAP, RARB, RB1, RETSAT, RTL4, RTRAF, SARNP, SETDB2, SH3RF3, SHBG, SLC66A2,
SMIM41, SNW1, TAP2, TCF20, THRA, TICAM2, TJAP1, TLCD2, TMC1, TMEM151B, TMEM68, TRHDE, TTLL13, TXN2, VGF, ZBTB5, ZC3H10, ZFP2, ZFTRAF1, ZNF18, ZNF487, ZNF578, ZNF768

Silenced gene: SF3B5
